ahr 19454665 epidermal langerhans cell lof mouse gpl339 gds3575
Mus musculus, Enrichr library TF-LOF Expression from GEO

Study: GDS3575
Set type: genes differentially expressed after knockdown, knockout, mutation or overexpression of the named gene
Resource: http://www.ncbi.nlm.nih.gov/geo/

Up-regulated or higher (148):
Dlgap5, Nr4a1, Nkx2-3, Plk1, Dnajb3, Chd1, Cyp3a16, Hp1bp3, Ifi209, Cul2, Mageb3, Pitpnb, Saxo4, Rftn2, Styx, Zfp106, B2m, Rnf128, Pibf1, Trim35, AA200306, Zfp57, Nfatc1, Lasp1, Fndc4,
Cyp7a1, Alx3, AV346798, Ces2a, Prkch, Rnf115, Rab5b, Stxbp6, Ambp, Gm6787, Klra17, Rcn3, Aurka, Slc19a1, Mafb, Syt1, Cask, Blzf1, Tgm2, Kras, Mmab, Cnr1, Hprt1, Dcbld1, Rnf103,
Gcat, Ccl1, Mug1, Syt5, Dxo, Stard4, Mtmr2, Inafm2, Kcnq2, Rab20, AV266961, Arfip2, Apoe, Fus, Igfbp7, Cybrd1, Nudt16l1, N4bp3, Ehd3, Slc5a11, Osbpl1a, Atp1a2, Vps18, Acp2, Pkp3,
Map3k6, Ppp2r3c, D930048N14Rik, Tmem38b, Rbm4b, Tob2, Tspan6, Defb11, Ngp, Oasl2, Endou, Ccnb1, Cldn14, Adk, Slc8a1, 2310022A10Rik, Pitpnm1, Btg2, Zc3h12c, Mms19, Pxn, Kif1a, Crxos, Cyp2d34, Grin2a,
Mucl1, Tm7sf3, Rps6kl1, Asl, Isg15, Chic1, Ctrl, Thrap3, Api5, Epn2, Hlf, Stambpl1, Lss, Lims2, Rad23a, Zfp940, Tom1l2, Dema1, Klk1, Coro1c, Spc25, Cd83, Chrnb3, Dnajb6, Vdr,
Fbln7, Nr5a2, Oas3, Gjb5, AF251705, Arl14ep, Mlph, Kitl, Sox10, Abcd3, Klf6, Bst1, Tmem134, Unc93b1, Hdgfl2, Mvd, Upf1, Tenm4, Nelfe, Ndufa12, Ywhae, Nherf2, Timm22

Down-regulated or lower (136):
Gnrhr Niban2 Tac1 Rwdd3 Khdrbs1 Nap1l3 Mras Pbx1 Grk6 Smim14 Atp6v1e2 C4b Heph Slc17a2 Septin4 Park7 Gpx7 Slc5a9 Prkd2 Ppm1m AI642124 Enpp2 Nr4a2 Nadk Txndc12
Prss35 Pramel6 Hpd Tbl1xr1 AV372861 Sh3bp5 Pals2 Impdh2 Reep1 Riok3 Prkce Fbxw2 Fnta Hnf4g Casp3 Igf2 AA591039 Emc4 D030056L22Rik Arl6ip1 Clpp Rpl35 Rbfox1 Mib2 Actl7a
Ido1 Ppa2 Gal3st1 Gldc Cdh13 Dusp16 Dok3 Skic8 Pim3 Psme3 Gbf1 Ssbp2 Gpd2 Rtn4r Gpr12 Nsun4 Pcbp4 Mustn1 Sirt2 Fgfr1 Cacna1a Neurod1 Ahrr Gucy1b1 Foxm1
AV379327 Itgbl1 Enoph1 Kif2a Sim1 Luc7l2 Ube2b Zfp36l2 Gmcl1 Fech Cyp2d13 Arpc5l AA517134 Gja4 Ccdc47 Camk4 Arpp21 Scnm1 Iah1 Il1f10 Uba3 Crbn AI467657 Rab34 Mrpl16
Ackr3 C77776 Chmp4c Nup133 Serpinb1b Pth1r Dynlt4 AV291496 Ier3 Arrb1 Dusp10 Gsdme C80220 Zfp975 Hif1a Deptor 2610201A13Rik Gm10128 Slc22a5 Pkp2 Prnp Lpp Capn6 Rab6a Pou2f1
Narf AV247381 Rtbdn Six4 Cdrt4 Chrna2 Gtf2i Slc1a4 Tpgs1 Mff Jmjd7
